Gene set: Generation Rfx2 Testicular Transcriptomes GSE63130 1.1
Species: Mus musculus
Database: Enrichr library RNAseq Automatic GEO Signatures Mouse
Study: GSE63130
Set type: genes differentially expressed between conditions of a GEO RNA-seq study

Up-regulated or higher (250):
Ptprt, Dnai3, Ermard, Ankrd27, Cfap251, Tbc1d5, Cdkl4, Tg, Hhatl, Stk36, Drc11, Dpp8, Spef1, Gnaz, Oxsm, Fam3d, Ceacam20, Sfmbt2, Pgrmc2, Rnf167, Bcas3, Mettl4, Oas1b, Zbtb32, 0610030E20Rik,
Zfp865, Ift81, Pemt, Camta2, Syt5, Cenpp, Hapstr1, Crip2, Zranb3, Ambra1, Stk16, Xrra1, Atg2a, Cds1, Agbl4, Kif24, Cyp46a1, Rpgrip1l, Lsg1, C2cd2l, Prickle4, Golga2, Tex10, Dtwd1, Pi4ka,
Tmtc1, Ube3c, Ak5, Ptch2, Adgrd2-ps, Atp7b, Mast3, Efhb, Metap1, Cop1, Tram2, Tctn3, Stom, Dus2, Tymp, Pradc1, A530064D06RIK, Tedc1, Rps2-ps10, Diaph1, Plbd2, Spa17, Rmnd5b, Tmem80, Ube2o,
Ppp1r26, Zbed4, Tuft1, Cntrob, Timm9, Capn2, Faf1, Kri1, Mark1-ps1, Lrrc61, Tepsin, Kcnv2, Nlrp9b, Gtf3c4, Ddx31, Arhgap33, Snap29, Catsperg1, Zfp180, Dbn1, Slx4ip, Surf4, Nedd1, Gon4l, Top3b,
Zfr2, Rpp25l, Cfap119, Ptx4, Klhl17, Gm6726, Penk, Gm10518, Fxyd2, Fam78a, Wdfy4, Pinlyp, Nusap1, Nutm2, Meis3, Afap1l1, Zscan18, Nup62, Dtx2, Tollip, Thbs3, Rnft1, Rad9a, Csrnp2, Tktl2,
Hmgcr, N4bp3, Dact1, Pcm1, Dctn6, Irx5, Fbxw17, Zfp507, Sec16a, Tcerg1, Ppp1r7, Lrrc56, Klhl18, Pkd2l1, Paqr8, Fam117a, Fbxw7, Dll3, Grhl2, Rtl6, Tmem8b, Rhot1, Tax1bp1, Lins1, Plekhg4,
Pjvk, Tmx4, 9430015G10Rik, Zswim1, Gm5616, Gm8602, Lat2, Fcsk, Chd4, Frmd8, Lnx2, Hras, Preb, Clcn4, Ccdc13, Macir, Jmjd7, Pxk, Nid2, Gm26661, Lhb, Adgrl2, Pola2, Mok, Abcc10,
Cul5, Gm12099, Aph1c, Eif3l, Asb1, Tctn1, Ppme1, Fancd2, Dusp18, Dbpht2, Gm4922, Lztr1, Trmt5, Osbpl1a, Toe1, Apba3, Ube2q1, Ptprk, Pef1, 9330151L19Rik, Zfp27, Ribc2, Mapda, Fhip1b, Cnga4,
Sgsm3, Sec14l1, Notch4, Ccdc157, Mthfr, Rab33b, Gm8924, Lce6a, Herpud1, Ift74, Mrps10, Reep2, Fuz, Gm20517, Ccp110, Gm43064, Scaper, Mns1, Nicn1, Rit1, Gm28778, Tjap1, Lmod3, Ubqln4, Gm29427,
Muc1, Odad3, Srsf12, Fam219a, Amt, Fam221b, Tmem181a, Cfap44, Smc4, Synrg, Zfp296, Arhgap10, H1f10, Btbd8, Bcdin3d, Dynlt1c, Stxbp5, Rtca, Nxf7, Zbtb40, 2310057M21Rik, Flt3, Myd88, Parp10, Kifc3

Down-regulated or lower (250):
1700012B09Rik, 1700018F24Rik, 4930444P10Rik, Aarsd1, Abhd14a, Acap2, Acsl5, Adam11, Adcy1, Akr1cl, Aldh1a1, Als2cl, Ankmy1, Ankrd44, Ankrd7, Apbb1, Apc2, Aplp1, Arhgef10l, Armcx6, Arsb, Atp10d, Atp9a, BC022687, Bcl6b,
Bdh1, Cacfd1, Cacna1i, Cacng8, Camk1d, Camk2g, Capn10, Capn5, Capsl, Casz1, Ccdc110, Ccdc175, Ccdc180, Ccdc24, Ccdc40, Ccdc42, Ccdc74a, Cd3d, Cd63, Cdca7l, Cdk20, Cdkl1, Cdo1, Cep131, Cfap107,
Cfap161, Cfap46, Cfap53, Cfap70, Chgb, Cibar2, Ckmt2, Clca3a1, Cnpy2, Col14a1, Col9a1, Coq8b, Cox7b, Cox8a, Coxfa4, Cyp2u1, D130043K22Rik, Dbndd1, Dcdc2a, Decr1, Dixdc1, Dlec1, Dlgap3, Dnaaf6, Dnah10,
Dnai2, Drc1, Drc7, Ech1, Eci1, Efhc1, Efna3, Eif2b4, Entpd5, Erich2, Esrra, Fam131a, Fam161a, Fam185a, Fam236e, Fmnl1, Fscn1, Fuom, Fxyd1, Gabarapl1, Gabbr1, Galk1, Gas6, Gatd1, Gcc2,
Gdf11, Get1, Ghdc, Gm42791, Gm4871, Gm7337, Got2, Gpc1, Gpt2, Gstm7, Guca1b, Hmgcll1, Hmgcs2, Hpgd, Hsd3b1, Il33, Inpp5d, Iqsec1, Iqub, Itpk1, Jazf1, Jmjd8, Kcng1, Kctd17, Kif6,
Klhdc9, Kmt2d, Lck, Lhx9, Limd1, Lmna, Lnx1, Lrrc23, Lrrc43, Lrrc45, Map6, Mapkbp1, MARC2, Mfsd6, Mgst3, Mief2, Ms4a20, Msi1, Msl3, Naf1, Ndrg2, Necab2, Nedd4l, Nrsn2, Nsdhl,
Odad2, Orai2, P4htm, Paqr7, Parp8, Pcnx4, Pdgfa, Pik3r6, Pitpnm1, Pitpnm2, Plau, Plk2, Plxnb1, Plxnb2, Pnp, Pomk, Pon3, Ppargc1a, Ppm1e, Ppp1r42, Ppt2, Prkcz, Prss44, Psd2, Ptges2,
Ptprg, Ptrh1, Rab27a, Rab36, Rap1gap, Rasal2, Rbm3, Rcn1, Rgs19, Rhebl1, Rhobtb2, Riiad1, Rilpl2, Rims3, Rnf112, Rnf182, Rnf227, Ror2, Rpl36a-ps2, Rpl39, Rsph9, Rtkn, Rtn1, Sel1l2, Selplg,
Serinc3, Serpina3c, Serpinb9, Sgo1, Shisal1, Slc14a2, Slc17a8, Slc25a23, Slc35c1, Slc5a5, Slc6a17, Slc6a7, Slc7a8, Smox, Smpdl3a, Sned1, Snta1, Sorbs2, Spag8, Spats1, Spef2, Spock2, Srrm4, Ssr4, Susd3,
Tdrp, Tfr2, Tgfbr3, Thada, Tmcc3, Tmed8, Tmem256, Tprkb, Tsga10ip, Tspyl5, Ttc5, Ttc6, Tusc2, Vat1, Vcam1, Wbp1, Wdr47, Wdr97, Wwox, Zfp423, Zfp667, Zfp978, Zfp979, Zmynd10, Znf41-ps
